Organism: Homo sapiens
Source: DSigDB
Evidence: expression signature from Connectivity Map microarrays

Down in HL60 cells (1):
SRSF1

Down in MCF7 cells (1):
LINC00273

Compound: levamisole
